Ivabradine (hydrochloride)_HCT15
Homo sapiens, Harmonizome dataset Tahoe Therapeutics Tahoe 100M Perturbation Atlas

Ivabradine (hydrochloride) perturbation in HCT15 cell line (Tahoe Therapeutics)

Set type: drug perturbation
Association: gene-drug perturbation associations by differential expression of gene following drug perturbation
Measurement: gene expression by RNA-seq

Increased expression (100):
GBE1, AHNAK, MYH9, PRELID2, NPM1, EEF2, DSCAM, ENO1, RPL3, PCBP2, YEATS2, MCL1, ERRFI1, MYL6, EEF1A1, ZNF292, EIF4B, RPL4, AGAP1, SFPQ, WDR26, PPP1R15A, PLOD2, CCNG2, UACA,
KDM4B, LUC7L3, IMMP2L, APLP2, ANKRD12, HIVEP2, TMTC2, RPL37A, DNAJC5, NEBL, PNISR, HELZ, TAF15, SEL1L, UBR4, KDM4C, RPS2, RALGAPA2, CSNK1A1, CTNND1, KMT2C, SREK1, DYNC1H1, RUNX1, SRSF4,
ANKRD11, MNMIP1, MAP2K1, PFKFB3, SRSF11, HSPA8, PFKP, PTPRJ, NBAS, SMG1, HYOU1, HNRNPA1, RPS3, RAD51B, HERC3, HSP90B1, PTEN, SMYD3, GYS1, TRIP12, BRD4, BNIP3L, SCAF8, SLC35F5, YAP1,
SLC2A1, TPM3, ZNF638, RPS12, NUMA1, WWC2, EPN2, N4BP2L2, USP34, PLEKHA4, WWOX, MPRIP, SPRED1, CDK19, CSDE1, CTNNB1, CDC42BPA, AVL9, EIF4A1, ATXN1, LENG8, PLEC, NFE2L1, NCKAP1, POTEF

Decreased expression (100):
- GAPDH (glyceraldehyde-3-phosphate dehydrogenase)
- PTMA (prothymosin alpha)
- TPT1 (tumor protein, translationally-controlled 1)
- HSPA5 (heat shock protein family A (Hsp70) member 5)
- TMSB10 (thymosin beta 10)
- ERO1A (endoplasmic reticulum oxidoreductase 1 alpha)
- FTL (ferritin light chain)
- NDRG1 (N-myc downstream regulated 1)
- RPS6 (ribosomal protein S6)
- RPL35A (ribosomal protein L35a)
- ARL6IP1 (ARL6 interacting reticulophagy regulator 1)
- RPS24 (ribosomal protein S24)
- RPL8 (ribosomal protein L8)
- S100A10 (S100 calcium binding protein A10)
- ARF4 (ARF GTPase 4)
- NUCKS1 (nuclear casein kinase and cyclin dependent kinase substrate 1)
- RAB7A (RAB7A, member RAS oncogene family)
- ZCCHC7 (zinc finger CCHC-type containing 7)
- MKI67 (marker of proliferation Ki-67)
- LMAN1 (lectin, mannose binding 1)
- RPLP0 (ribosomal protein lateral stalk subunit P0)
- FAT1 (FAT atypical cadherin 1)
- NFAT5 (nuclear factor of activated T cells 5)
- JMJD1C (jumonji domain containing 1C)
- HSP90AA1 (heat shock protein 90 alpha family class A member 1)
- PABPC1 (poly(A) binding protein cytoplasmic 1)
- SCFD2 (sec1 family domain containing 2)
- TUBB (tubulin beta class I)
- SLC38A2 (solute carrier family 38 member 2)
- UBE2E2 (ubiquitin conjugating enzyme E2 E2)
- PDIA3 (protein disulfide isomerase family A member 3)
- RPL34 (ribosomal protein L34)
- CALM2 (calmodulin 2)
- HMGA1 (high mobility group AT-hook 1)
- CCNI (cyclin I)
- FUS (FUS DNA/RNA binding protein)
- P4HB (prolyl 4-hydroxylase subunit beta)
- FRMD5 (FERM domain containing 5)
- DIAPH3 (diaphanous related formin 3)
- TOP2A (DNA topoisomerase II alpha)
- COPB2 (coat protein complex I subunit beta 2)
- TUBA1B (tubulin alpha 1b)
- LPP (LIM domain containing preferred translocation partner in lipoma)
- RPL12 (ribosomal protein L12)
- KRT19 (keratin 19)
- S100A9 (S100 calcium binding protein A9)
- HMGB1 (high mobility group box 1)
- UFM1 (ubiquitin fold modifier 1)
- RPS25 (ribosomal protein S25)
- CCND1 (cyclin D1)
- TMEM123 (transmembrane protein 123)
- EGR1 (early growth response 1)
- MT2A (metallothionein 2A)
- SLC12A2 (solute carrier family 12 member 2)
- RSL1D1 (ribosomal L1 domain containing 1)
- GNB1 (G protein subunit beta 1)
- WSB1 (WD repeat and SOCS box containing 1)
- WASF2 (WASP family member 2)
- LOC112694756 (uncharaterized LOC112694756)
- RHOBTB3 (Rho related BTB domain containing 3)
- DSG2 (desmoglein 2)
- MORF4L2 (mortality factor 4 like 2)
- RPS15 (ribosomal protein S15)
- RPS13 (ribosomal protein S13)
- WDR45B (WD repeat domain 45B)
- VDAC1 (voltage dependent anion channel 1)
- AP3B1 (adaptor related protein complex 3 subunit beta 1)
- H1-0 (H1.0 linker histone)
- SERINC5 (serine incorporator 5)
- ANKHD1 (ankyrin repeat and KH domain containing 1)
- CNOT2 (CCR4-NOT transcription complex subunit 2)
- EHBP1 (EH domain binding protein 1)
- IARS1 (isoleucyl-tRNA synthetase 1)
- TAOK1 (TAO kinase 1)
- DLG1 (discs large MAGUK scaffold protein 1)
- RPL32 (ribosomal protein L32)
- MBNL1 (muscleblind like splicing regulator 1)
- CD55 (CD55 molecule (Cromer blood group))
- MAP1LC3B (microtubule associated protein 1 light chain 3 beta)
- TMEM263 (transmembrane protein 263)
- NOP58 (NOP58 ribonucleoprotein)
- SRP72 (signal recognition particle 72)
- CDCP1 (CUB domain containing protein 1)
- RBPJ (recombination signal binding protein for immunoglobulin kappa J region)
- PHLDA1 (pleckstrin homology like domain family A member 1)
- SCD (stearoyl-CoA desaturase)
- TNRC6B (trinucleotide repeat containing adaptor 6B)
- RPS11 (ribosomal protein S11)
- TCF12 (transcription factor 12)
- RPL19 (ribosomal protein L19)
- SLC25A36 (solute carrier family 25 member 36)
- ASH1L (ASH1 like histone lysine methyltransferase)
- RPS21 (ribosomal protein S21)
- NBEAL1 (neurobeachin like 1)
- SCLT1 (sodium channel and clathrin linker 1)
- CENPF (centromere protein F)
- SEPTIN7 (septin 7)
- LRPPRC (leucine rich pentatricopeptide repeat containing)
- GLG1 (golgi glycoprotein 1)
- S100A6 (S100 calcium binding protein A6)
